Gene list: CA-42-YI34_10uM
Species: Homo sapiens
Database: Harmonizome dataset NIBR DRUG-seq U2OS MoA Box Gene Expression Profiles
Description: Dose=10uM, ZY63TG2Nhl, Deoxycytidine kinase-1 inhibitor;DCK gene inhibitor targeting DCK (Novartis, 24883191)
Link: https://pubchem.ncbi.nlm.nih.gov/compound/24883191
Set type: drug perturbation
Association: gene-drug perturbation associations by differential expression of gene following drug perturbation
Measurement: gene expression by RNA-seq

Increased expression (35):
TIMP1, LGALS1, P4HB, FKBP1A, CXorf49B, LSM7, SSNA1, SEC61A1, RPL37A, EIF5AL1, SSR4, TIMM17B, RPS5, FES, MYDGF, VPS28, MFAP2, NDUFB10, NDUFA11, SNRPB, C12orf57, CDC20, EIF4EBP1, RPL18, KRT17,
PRRX2, ECI1, S100A6, ZNRD2, COX8A, RABAC1, DPM3, PYCR1, THOC6, EPHB6

Decreased expression (432):
EIF3H, CYCS, WDR45B, CHERP, TMA7, TPI1, MELK, POTEF, SLBP, KDM1A, ACTG1, HPS4, CCZ1B, SNRPD3, YBX1, RPSA, RPS8, RPS23, CLPTM1L, CDC45, CMSS1, GDI1, KIF23, RABIF, TMSB10,
STMN1, NSUN2, PPP1R14B, B2M, AGPAT1, TOMM5, RPS17, RHOBTB3, EIF3B, RPL27A, CBX1, TPD52L2, PLXND1, RAB5IF, UQCRQ, TPT1, PDCD2, LITAF, RPS4X, ECE1, RPS12, RPS3A, RPS20, RPL9, DYNC1H1,
RBPJ, ENTR1, SPRYD4, NLE1, SACK1D, DGUOK, CAPN2, TRIAP1, PARD6G, SMIM12, RPL4, SDHB, ZMAT5, CLMB, RHOC, POM121, PNPLA2, PITPNB, ARMC10, MAPK1, SLC25A39, RRM2, ERH, JPT1, MAP1LC3B,
CLIC1, DDX56, VTA1, PPP1CC, RSL24D1, SRRD, PATZ1, GATD1, RPS27A, TRIP12, PREB, HRNR, MRPL16, MORF4L2, APMAP, C12orf75, BTN3A3, HNRNPA3, TSPAN3, AIG1, SLC7A5, EHD2, NDUFA12, DCUN1D2, RND3,
PIM3, EIF3L, SRSF2, PRDX1, SMARCC1, SRSF3, VMA22, ITGB5, ID1, CIAO2A, RPL23, MRPL3, ATP8B2, ARPC2, PHLDB2, KIF5B, SEC22C, RPL5, BZW1, DPM1, VMA21, SRI, WDR59, CFH, HMBS,
LIX1L, GAS2L1, PSMD9, ANKRD11, TMEM11, MCM7, SUPT20H, VKORC1L1, AZIN1, CDC50A, ARPP19, RAN, ARHGEF18, SNX11, STRADA, HEXIM1, CCT6A, TXNL4A, HNRNPA2B1, PABPC4, ATP6V0E1, EIF1, MAGEA4, EID2, PPME1,
CRKL, EIF5, ANLN, EEF1D, PRELID3B, TUBB6, CERS4, LYRM4, USP36, CSDE1, ZNF74, SFPQ, VCP, COTL1, MRTO4, LDHA, CDC42, TMEM33, COX7A2, C6orf62, NRAS, KIF20A, TMEM158, PCYT2, TBC1D14,
PPP1R11, AURKA, RACGAP1, RPS19, EIF3F, NPPB, TARDBP, MAPK1IP1L, FHL2, BNIP2, CHD1L, JPT2, PSMD8, NOL11, PKM, ACTR3, ATP6V0C, CHCHD2, DOK1, IDH3A, RPL10A, OGA, GNAS, LARP1, SAMD4A,
PAPSS1, ZFAND3, OSMR, GPRIN1, GBA2, UBE3C, SLTM, AP2A2, ZFR, RPL39, SLC20A1, ENY2, DDX27, ARMC7, DHCR24, LAMP2, ADNP, REXO2, WAC, SMIM19, U2SURP, DLL3, FRMD5, FJX1, NBEAL1,
HSPA14, USP11, MTHFD1L, C15orf61, MFAP1, YBX3, POLR2K, PSMD2, GOT2, TENT5B, MYL12A, OLA1, MYEOV, DNAJC25-GNG10, TSR3, ALPP, TUBA1B, SND1, TYW3, TFG, PYGO2, TUBA1C, VAMP7, TMEM14B, TYMS,
CTPS1, NR2C2AP, RANGAP1, DMTN, PCNA, RNF141, RPL39L, MED29, RHOBTB1, RAD51C, SNAP29, GLCE, MAD2L1BP, NSD2, KIF2A, HSPD1, CCT3, ZDHHC7, SUMO4, DYNLL1, FIS1, CDK4, PTTG1, PMEPA1, TBCC,
GOLGA2, DDX5, TMEM203, ERLIN1, EIF3M, PRIM2, MAGOHB, HSD17B8, FBL, EID1, CDKN2C, FOSL2, MEPCE, SEC16A, RMDN3, MAD2L1, PFN2, LDLRAP1, AKR1B1, RPL12, MAFK, SH3RF3, NNMT, HDAC2, IER5,
ANXA10, PARVB, POLR2H, ZPR1, LAYN, UBFD1, CDCA2, EIF4A2, MRPS7, NUFIP2, ACTN1, SERF2, EIF4G2, METTL5, CCDC6, KRI1, RCAN2, PRNP, ITSN1, EBNA1BP2, FAM107B, RPS13, JAGN1, OGFRL1, PPM1G,
UBA2, GTF2H1, DIRAS1, CUTA, CENPF, MRPS2, RAB1A, PRELID1, ZNF33B, U2AF2, CLTC, ZBED4, CCDC77, HGH1, CSRNP1, MUL1, MSH6, TRIP6, MYCBP2, RAB11FIP5, KIF1B, C11orf58, MED27, HERPUD1, MIMS1,
LSM5, GDPD5, RPLP1, FAM229B, HMGB1, BRIX1, SLC39A11, DUSP12, TRIM58, AMDHD2, HDDC3, SS18, CLTCL1, UBAP2, VGF, DNAJC5, OSBPL9, SMIM29, NCF2, RNF8, HNRNPAB, NIN, OSBPL6, DPP7, RPS27L,
S100A10, POLE, TRAF4, YAP1, ZNF768, DCTN6, PDF, RPL10L, RPA3, THOC7, PPP3CA, CFAP20, FXN, SELENOT, RBM15B, POLE3, DCUN1D5, ASDURF, HNRNPD, TUFM, S1PR3, MT2A, ULK1, NKX2-5, ADAM19,
CBX5, UBALD2, OCIAD2, TMCC1, LGMN, CSAG3, RNF38, TAF1D, XPO5, NPC2, ARPC3, SLC2A8, CKS2, ACTR2, CDK10, EXOSC8, KTI12, RBM3, ABCD4, CEP78, STOM, TPD52, MAT2A, EMB, ENO1,
MRPL33, NAP1L1, SPNS1, PPM1A, VIRMA, PDE6D, EXOC4
